Organism: Homo sapiens
Source: CM4AI KOLF21J CRISPRi Gene Perturbation Atlas, Harmonizome

Up-regulated genes (202):
ACAP2, ACTMAP, ADRA2C, AGTR1, ALLC, AMIGO3, AMZ2, ANKRD60, APOBEC4, ARHGDIA, ARHGEF33, ASH1L, BPIFB1, BPIFC, BRICD5, C10orf67, C11orf97, C1orf162, C3AR1, C6orf52, C8G, C8orf48, C9orf57, CACNA1S, CAPN12,
CARD18, CCDC198, CCDC42, CCR7, CD27, CD6, CD68, CDH17, CEACAM6, CFAP299, CGB2, CGB3, CHRNA2, CHRNA7, CLEC20A, CLEC5A, CLIC5, CMYA5, CNBP, CRH, CRYBB3, CRYGB, CSF1R, CSF3R, CSGALNACT1,
CSMD3, CSTA, CTAGE1, DCST1, DEFB135, DMRTB1, DRC10, DRC7, DYRK1A, ESPNL, FCMR, FGFBP2, FOXD1, FOXR1, FSHR, FUT5, GATA1, GBP6, GGT5, GLYAT, GOLGA7B, GPR55, GSKIP, HGFAC, HSPB9,
IDI2, ISM2, KCNA2, KCNC2, KCNE1, KCNH3, KLHL33, KRT86, LGALS9, LITAFD, LMX1A, LNX2, MAB21L2, MAPK4, MIA, MIOX, MLC1, MOBP, MOCS3, MPG, MR1, MTFMT, MYH1, MYH13, MYOC,
MYOM3, NEU4, NLRP9, NME3, NPSR1, NPY2R, NRN1, NUP210L, NUTM2D, NWD2, OPN5, OR1C1, OR2AJ1, OR4F17, OR51B5, OR5B12, PABIR3, PCDHA3, PCDHGA12, PCDHGA2, PCDHGB2, PCDHGB5, PCNX2, PDF, PI16,
PIH1D1, PITHD1, PIWIL3, PKD1L1, PKNOX2, PLCH2, PLEKHM1, PLEKHS1, PLSCR2, POTEF, PRAP1, PRDM13, PRIM1, PSD, PSTK, PTPN22, R3HDML, RAB7B, RD3, RDH8, RERGL, RGPD3, RGR, RGS4, RHOBTB3,
RLBP1, RSAD2, SAG, SBNO1, SCAF11, SELPLG, SERF1B, SFTA2, SKAP2, SLC18A3, SLC22A14, SLC23A3, SLC25A41, SLC38A8, SLC39A12, SLC47A2, SLFN12L, SMIM5, SORT1, SOST, SOSTDC1, SOWAHB, SPDEF, SPMIP3, SPTBN5,
SSTR3, STEAP4, STON1, SYCP2, TAS1R1, TAS2R3, TBATA, TBC1D26, TG, TLR6, TNFRSF17, TPTE, TRIM31, TRIM39, TRPM5, TTLL8, UCP1, VWA7, YWHAB, ZC3H11D, ZNF322, ZNF358, ZNF467, ZNF541, ZNF648,
ZNF683, ZNF705D

Silenced gene: XPNPEP1
